CPC006 PC3 6H-artesunate-10.0
Homo sapiens, Enrichr library LINCS L1000 Chem Pert

Set type: genes differentially expressed after treatment with a drug or compound
Resource: https://clue.io/

Up-regulated or higher (28):
- ACSBG1 (acyl-CoA synthetase bubblegum family member 1)
- ADRA1A (adrenoceptor alpha 1A)
- AFF1 (ALF transcription elongation factor 1)
- AGK (acylglycerol kinase)
- AMIGO2 (adhesion molecule with Ig like domain 2)
- ATG9A (autophagy related 9A)
- ATP2C1 (ATPase secretory pathway Ca2+ transporting 1)
- ATP6V0A1 (ATPase H+ transporting V0 subunit a1)
- BIRC2 (baculoviral IAP repeat containing 2)
- CAPN10 (calpain 10)
- CASP6 (caspase 6)
- CCDC25 (coiled-coil domain containing 25)
- CENPS (centromere protein S)
- COMMD4 (COMM domain containing 4)
- ENDOU (endonuclease, poly(U) specific)
- FDFT1 (farnesyl-diphosphate farnesyltransferase 1)
- GTF2H2B (general transcription factor IIH subunit 2B (pseudogene))
- GTF3A (general transcription factor IIIA)
- H3C3 (H3 clustered histone 3)
- JPT2 (Jupiter microtubule associated homolog 2)
- KCNJ5 (potassium inwardly rectifying channel subfamily J member 5)
- LHX1 (LIM homeobox 1)
- MTERF3 (mitochondrial transcription termination factor 3)
- NPHP4 (nephrocystin 4)
- PKP3 (plakophilin 3)
- PPID (peptidylprolyl isomerase D)
- RAC2 (Rac family small GTPase 2)
- TP53BP2 (tumor protein p53 binding protein 2)

Down-regulated or lower (21):
ADCY2, ANGPT2, CORIN, NCK2, GYG2, PLCB3, IFNA2, EIF4ENIF1, SESN1, CPNE6, ABHD2, AP3S2, LPGAT1, TDRD3, DPP6, ATP8B2, CHAT, NQO2, HFE, PDE4DIP, ABCA4
